Organism: Homo sapiens
Source: Enrichr library LINCS L1000 Chem Pert
Set type: genes differentially expressed after treatment with a drug or compound
Resource: https://clue.io/

Up-regulated or higher (6):
- CAD (carbamoyl-phosphate synthetase 2, aspartate transcarbamylase, and dihydroorotase)
- CD58 (CD58 molecule)
- NR0B1 (nuclear receptor subfamily 0 group B member 1)
- NR0B2 (nuclear receptor subfamily 0 group B member 2)
- OLFML2B (olfactomedin like 2B)
- SLC25A4 (solute carrier family 25 member 4)

Down-regulated or lower (13):
DMWD, DKC1, PPIL2, EPOR, PPP2R5D, SLC14A2, PRY, ARIH1, APBA1, BMP10, AP3S2, ASS1, CYP51A1

Set: CPC001 VCAP 6H-dmab-anabaseine dihydrochloride-10.0
